Organism: Homo sapiens
Source: Harmonizome dataset LINCS L1000 CMAP Chemical Perturbation Consensus Signatures
Set type: small molecule perturbation
Association: gene-small molecule associations by differential expression of gene following small molecule perturbation
Measurement: gene expression by L1000 assay

Increased expression (97):
PFKL, SLC35B1, AGMAT, HTR7, MAP4K4, GLUD1, MOG, SMIM2, OR2B6, H2BC15, MILR1, MKNK1, ITGB1, TAS2R9, PPIB, AOC4P, CDH16, FUT9, OR12D2, NIN, SHB, KLHL36, OR7C1, RCAN3, CDC42EP3,
SSR2, ACOXL, SLC5A12, GDNF, DRC8, SLC44A1, PLK1, EGOT, ADH6, ADGRF1, PLSCR3, ATP6V1B1, PPP4R2, MTNR1A, XIC, DENND1A, CD9, TOB1, APAF1, SCAMP2, INSRR, NPHS1, TK1, TNFRSF10B, S100A5,
CRIP1, MAGIX, MYH6, ZNF250, MOBP, FBXW10B, TOX3, CDR1, GPR4, KANK3, ZCCHC14, CCNE2, TNNT2, NEU2, AZGP1P1, CNTN2, FOLR3, CHMP4A, ZNF280D, KIAA0408, PTK2, TBX6, NCAPH2, SCNN1G, EXOSC1,
SLC14A1, YJU2B, THAP9-AS1, HCN2, KLF8, CDC40, GMEB1, FBXO40, L2HGDH, SH3BP5, EXO5, ADNP2, PBOV1, ADCY10, TNFSF18, LMAN2, CCL15, RAG2, GRM3, LPAR6, GABRG3, C5AR2

Decreased expression (83):
GRM6, PKNOX2, EPB41L5, HMGCS1, HSPA8, ANK1, RRP12, APLNR, EPS15, ANGPT1, CEP72, BMP7, KYAT1, ACVR2B-AS1, NIPAL2, CAND1, CHD2, ABL2, GREB1L, NMT1, LYN, TFDP2, CACNG2, MYO16, ADAM30,
RPL37A, TREML2, RPL14, SELENOP, PRORP, IL10, VPS50, OR7A5, GNG3, DTNA, BTRC, TRAPPC12, HLTF, SEL1L3, KCND1, GRIA1, FSCN3, CCT5, SYN1, HCFC1, CYLC1, CHRM4, TBL2, TSPO2, LAT2,
PSMD10, SSUH2, LYRM4, NIPSNAP3B, CD302, SLC25A38, ADCY2, PSMD6, BTF3P11, HACD1, PLAC1, SASH3, FAM30A, ATXN8OS, SERPINB4, ZNF835, GRIK3, PLSCR4, GORASP1, IL19, RFTN1, PRKAR2B, KLK13, RUNX3, ZNF816,
GFRA4, TCTN2, PKDREJ, EIF4B, RPS6KA1, TNFRSF8, MAP2K6, STOM

Set: BRD-K54877231
